GSE134431 SkinvsUlcer-NoHeal Hs DiabetFoot
Homo sapiens, Enrichr library Diabetes Perturbations GEO 2022

Study: GSE134431
Set type: genes differentially expressed in disease samples or models against controls
Resource: https://appyters.maayanlab.cloud/#/Gene_Expression_T2D_Signatures

Down-regulated or lower (198):
ABCG4, ACP7, ADAM23, ADCYAP1, ADM, AJAP1, ANKRD31, ANXA1, APOBEC3A, APOBEC3B, ARC, AREG, ARG2, ARL14, ARSI, ARTN, ATRNL1, CALB2, CCNA1, CCNE1, CD24, CDA, CDH16, CDH26, CHAC1,
CHST2, CLDN17, CNFN, CNTNAP2, CRCT1, CSTA, CSTB, CXCL8, CXCR1, CYP24A1, DEFB103A, DEFB103B, DEFB4A, DEFB4B, DKK4, DLGAP3, DSC2, DSCAM, EEF1A2, EGR4, ENKUR, ENPEP, EPGN, EREG, FAM25A,
FAM25C, FAM25G, FBN2, FER1L6, FLRT3, FOSL1, FUT3, GAST, GJB2, GNRHR, GPR78, GPRIN1, HAPLN1, HBEGF, HEPHL1, HK2, HLA-G, HS3ST3A1, HTR7, IFNE, IGFBP2, IGFL1, IGFN1, IL1A, IL1B,
IL24, IL36A, IL36G, INA, ISX, IVL, KHDC1L, KISS1R, KLK12, KRT16, KRT17, KRT25, KRT27, KRT3, KRT33B, KRT34, KRT37, KRT6A, KRT6B, KRT6C, KRT75, KRT82, KRT84, LCE3A, LCE3C,
LCE3D, LCE3E, LCN2, LGALS9B, LGALS9C, LIPG, LRRC20, MISP, MMP1, MMP10, MPL, MXD1, NEFM, NGF, NPTX1, OASL, OR2W3, PAQR5, PAX9, PHLDA2, PI3, PIRT, PPP4R4, PRR9, PTGS2,
PTHLH, QRFPR, RAET1L, RCAN1, REEP1, RGS20, RHCG, RNASE13, RNF222, RNF223, RNF39, RXFP1, S100A12, S100A8, S100A9, SALL3, SAMD9, SCD, SCNN1D, SERPINB11, SERPINB13, SERPINB2, SH2D5, SH3GL3, SHISA6,
SLAMF7, SLAMF9, SLC38A3, SLC6A14, SLC8A2, SLPI, SNCB, SOST, SPAG17, SPINK13, SPINK6, SPINK7, SPRR1A, SPRR1B, SPRR2A, SPRR2B, SPRR2F, SPRR3, SPRR4, ST8SIA2, SULT4A1, TBC1D3C, TBC1D3E, TH, TINAG,
TM4SF19, TMEM95, TMPRSS11D, TNFRSF12A, TRIM49, TRIM49C, TRIM64B, TUBA4B, TUBB2B, TUBB3, ULBP1, ULBP2, ULBP3, UPK1B, UPP1, USP2, VGLL1, VSTM2A, ZFP57, ZNF165, ZNF385B, ZNF878, ZP4
